Organism: Homo sapiens
Source: Enrichr library LINCS L1000 Chem Pert
Set type: genes differentially expressed after treatment with a drug or compound
Resource: https://clue.io/

Up-regulated or higher (61):
- MXRA5 (matrix remodeling associated 5)
- DNAJC12 (DnaJ heat shock protein family (Hsp40) member C12)
- EGFL6 (EGF like domain multiple 6)
- MTA1 (metastasis associated 1)
- TPP1 (tripeptidyl peptidase 1)
- COL5A1 (collagen type V alpha 1 chain)
- IRS2 (insulin receptor substrate 2)
- YPEL5 (yippee like 5)
- SLC7A11 (solute carrier family 7 member 11)
- GREM1 (gremlin 1, DAN family BMP antagonist)
- PDGFC (platelet derived growth factor C)
- EIF2AK1 (eukaryotic translation initiation factor 2 alpha kinase 1)
- ZNF589 (zinc finger protein 589)
- AAMDC (adipogenesis associated Mth938 domain containing)
- ADAM10 (ADAM metallopeptidase domain 10)
- SLC9D1 (solute carrier family 9 member D1)
- MAGED2 (MAGE family member D2)
- CHAC1 (ChaC glutathione specific gamma-glutamylcyclotransferase 1)
- MARCKS (myristoylated alanine rich protein kinase C substrate)
- WDTC1 (WD and tetratricopeptide repeats 1)
- APOBEC3G (apolipoprotein B mRNA editing enzyme catalytic subunit 3G)
- DAXX (death domain associated protein)
- CDC42EP3 (CDC42 effector protein 3)
- LHFPL6 (LHFPL tetraspan subfamily member 6)
- SLC38A2 (solute carrier family 38 member 2)
- INHBB (inhibin subunit beta B)
- THBS2 (thrombospondin 2)
- MAPT (microtubule associated protein tau)
- THY1 (Thy-1 cell surface antigen)
- NUAK1 (NUAK family kinase 1)
- SYNE3 (spectrin repeat containing nuclear envelope family member 3)
- TSC22D3 (TSC22 domain family member 3)
- TBC1D16 (TBC1 domain family member 16)
- H2BC5 (H2B clustered histone 5)
- ASPN (asporin)
- POLD4 (DNA polymerase delta 4, accessory subunit)
- ITGBL1 (integrin subunit beta like 1)
- TMT1A (thiol methyltransferase 1A)
- CD46 (CD46 molecule)
- TPM1 (tropomyosin 1)
- CCDC92 (coiled-coil domain containing 92)
- SHC1 (SHC adaptor protein 1)
- TP53I3 (tumor protein p53 inducible protein 3)
- CDK14 (cyclin dependent kinase 14)
- SKAP2 (src kinase associated phosphoprotein 2)
- CTDSP2 (CTD small phosphatase 2)
- COL1A1 (collagen type I alpha 1 chain)
- SYT17 (synaptotagmin 17)
- TNS3 (tensin 3)
- PDGFD (platelet derived growth factor D)
- LBH (LBH regulator of Wnt signaling pathway)
- HSD17B11 (hydroxysteroid 17-beta dehydrogenase 11)
- EHD3 (EH domain containing 3)
- NNMT (nicotinamide N-methyltransferase)
- FLRT2 (fibronectin leucine rich transmembrane protein 2)
- COL11A1 (collagen type XI alpha 1 chain)
- CHST15 (carbohydrate sulfotransferase 15)
- THBS1 (thrombospondin 1)
- SORBS2 (sorbin and SH3 domain containing 2)
- CST1 (cystatin SN)
- EXOSC4 (exosome component 4)

Down-regulated or lower (73):
SCRG1, RIOX2, CCL20, USP1, OLFM4, PTPRN2, FOXG1, LIPG, WWTR1, GINS2, KLK11, SYNCRIP, FABP5, VSIG4, TPD52L1, CALML5, PMP22, CA12, CDC25B, SLC27A2, GEM, NEBL, GCH1, ME2, RNF138,
TPSB2, FAM162A, LMO4, TOP2A, PTGDS, CKS2, EDNRB, GALE, HSPD1, FOSL1, SRI, MATN2, BACE2, RGS2, CLU, PLAC8, H4C3, COL9A3, COL6A2, CYTL1, TYRP1, MBD2, CTSH, FAM107A, PNP,
GATA6, EPB41L4B, FCER1A, NR1H2, CCL2, TYMS, CLDN3, TPSAB1, MALL, TCL1A, SLCO4A1, TFRC, PPIB, CALM1, CSF2RB, H2BC8, CDC42, POLE2, EFEMP1, GPRC5A, GINS1, EZH2, PROM1

Set: LJP009 HCC515 24H-GSK-1059615-1.11
